Organism: Homo sapiens
Source: Enrichr library L1000 Kinase and GPCR Perturbations
Set type: genes differentially expressed after knockdown, knockout, mutation or overexpression of the named gene
Resource: https://clue.io/

Up-regulated or higher (300):
ABCC6, ACBD4, ACTR8, ADAM20, ADCYAP1R1, ADRA1B, ADRB2, AIMP2, AKAP6, ANKRD12, APAF1, ARFIP1, ARHGAP1, ATP6V0A2, AVPR1B, B3GNT4, BAIAP2, BBC3, BCAN, BCL2L10, BCO1, BICD2, BMX, BTBD7, BTNL3,
C2orf42, C6orf120, C6orf47, CACNA1B, CASP3, CC2D2B, CCDC40, CCNO, CCR5, CD8B, CDH3, CDK13, CDX4, CELF1, CEP164, CEP192, CGGBP1, CHD1L, CHRD, CHRNB2, CLDN6, CLPS, CLSTN1, COL19A1, CPA1,
CPLANE2, CPSF4, CRACDL, CRHR2, CRYGD, CSPP1, CTIF, CTNNA3, CTRB2, CTRL, CUL9, CXXC1, CYB561, CYLC1, CYTH3, DCAF11, DDAH1, DDX28, DDX43, DHRS1, DHX29, DHX35, DHX58, DNAAF8, DNMT3L,
DOP1A, DPY19L1P1, DTX2P1-UPK3BP1-PMS2P11, DVL3, ECH1, EED, EFCAB6, EIF2AK1, EIF4ENIF1, EIF4G1, ELAC1, ELP6, EVC, EXOC7, EXTL3, FAM149A, FAM149B1, FAM182B, FAM76A, FARP2, FARS2, FASLG, FBXL18, FBXO7, FGF21,
FGF23, FKRP, FNTB, FOXC2, FTCD, GCGR, GDF15, GJA9, GP9, GPR45, GPT, GRB10, GRM8, GSG1, H1-6, HCN4, HDAC2, HDAC5, HERC2P3, HERC6, HNF4G, HOXB1, HSPA4, HUWE1, ICA1,
IFNA6, IFT52, IL12RB2, IL17A, INO80D, INSL6, IQCE, JRK, KCNK7, KDSR, KEAP1, KHDC4, KLF8, KRTAP5-8, L3MBTL1, LARP4B, LENEP, LGALS4, LHB, LINC00115, LINC02249, LMTK2, LOC100131510, LOC100507164, LOC441204,
LOC730227, LYPLA2, LYZL6, MAML3, MAP1LC3B, MAPRE2, MAST1, MED9, MIA2, MMP11, MOCS3, MRM3, MSH6, MTNR1B, MYL7, NDUFS4, NFATC1, NPY2R, NSG1, NUDT1, NUP42, OR12D2, OR7E24, OR7E36P, ORC1,
PACC1, PAOX, PAQR6, PAX8, PCDH11Y, PCDHA2, PCDHB12, PCDHGA1, PCDHGA11, PCDHGA3, PDAP1, PDPK1, PGP, PHLDB1, PITPNA, PLA2G2E, PLEKHG3, PMS2P3, PMS2P5, PNLIP, PNLIPRP1, PNLIPRP2, POLR1HASP, POU6F1, PPARA,
PPBP, PPT2, PRDM16, PSG11, PSME3, PSORS1C1, PTPN21, PXN, QTMAN, RAB26, RAB27A, RASA1, RBFA, RBMXL2, RDH8, RNF185, RNF2, RNF31, RPA4, RPL10, RPL17, RPL19, RPL3, RPL34, RXRB,
S100A5, SAA3P, SAFB, SCN11A, SEMA4A, SENP3, SGK2, SGTA, SIGLEC15, SIK2, SLC13A2, SLC16A8, SLC22A14, SLC25A1, SLC25A14, SLC35H1, SLC38A1, SLC6A13, SLC7A4, SNAPC2, SNTB2, SNX7, SPIN2A, SQSTM1, SSTR4,
STX2, TAF6L, TBC1D30, TBC1D8B, TBCD, TBR1, TEDAR, TES, TEX10, TEX13A, TEX15, TEX41, THTPA, TK2, TLE6, TMEM186, TMEM70, TNFRSF13B, TNFRSF9, TOP3A, TP53, TPP1, TPSG1, TPT1, TRAPPC10,
TSC2, TTC33, TUB, UBA2, UBE2D2, UBE2I, UBE2O, UBOX5, UFSP2, URB2, VENTX, VPS13D, WDTC1, WIPI2, YARS2, ZCCHC14, ZCWPW1, ZNF142, ZNF221, ZNF613, ZNF839, ZNF862, ZNHIT2, ZSCAN16, ZSWIM1

Down-regulated or lower (300):
ABCA2 ABCC9 ACSL3 ADAM18 ADGRF1 ADRA1D AMIGO2 ANAPC10 APC ARG2 ARHGAP11A ARID3B ARK2N ATF2 ATF7IP B4GALT7 BCAP29 BICRA BIN3-IT1 BNIP1 BPY2 BTK BTRC C10orf95 C1orf50
C22orf46P CAMK2N1 CAMK4 CAMKMT CAMSAP2 CAPN10 CAPN2 CASC3 CASR CBARP CCDC134 CCDC186 CCDC33 CCZ1 CDC25C CDCA3 CDH8 CENPI CENPO CEP152 CEP43 CHM CHML CHRND CNTNAP3B
COLQ CPAP CRABP2 CSNK1G1 CTAGE1 DBT DCP1A DDI2 DDR1-DT DIPK1A DKFZP434C153 DLX4 DNAJC8 DNM2 DNPEP DRG2 DTWD1 DYRK1B EFNA2 ELOA2 ENOPH1 ERC2-IT1 ERCC6L ERICH1 ETAA1
ETV2 EXO5 EXOG EYA3 FAAP24 FAM120C FAM86B1 FASTKD2 FBXO38 FGF16 FLJ13224 FOXB1 FOXD2 FOXL1 FOXN1 FOXP3 GABRA3 GABRB2 GBX2 GEMIN8 GFRA1 GFRA2 GIPR GNAT1 GPD2
GPR107 GPR25 GPR32 GPR4 GPSM3 GRIA4 GTSE1 H1-1 H2AC15 H2BC14 HCRT HOXD12 HYOU1 IDH1 IDUA IL36R KCNH1 KCNJ1 KCNK15 KCNMB2 KCNQ3 KDM4D KIAA0087 KIR3DX1 KLHL29
KLHL35 KPNA5 KRT35 KRT84 KRT85 KRT8P12 KRTAP5-9 KSR1 LARP7 LCOR LDLR LIM2 LLPH LOC282997 LOC400084 LRAT LRIT1 LRRC41 MAFK MAP2K7 MC3R METTL16 MINDY2 MMP27 MRPS15
MTHFR MTMR10 MTRR MYH15 MYO3A NCAPD2 NCBP1 NCKIPSD NCLN NDUFAF5 NEUROG3 NF2 NFKB2 NFU1 NGDN NKX6-1 NOP14-AS1 NOX3 NPDC1 NPHS1 NR2C1 NR2C2 NR6A1 NRDE2 NTN3
NUP160 OPRM1 OR10C1 OR2H2 OR7C1 OTUD4 PAK6 PAQR5 PARP3 PBOV1 PCGF1 PCIF1 PCYT1B PDPN PGK2 PHC3 PLEKHM1 PLK4 PLOD3 POLQ POU3F4 PREB PRKACG PTPN6 PURG
PVT1 PWAR5 R3HDM1 RAB28 RAD51C RAVER2 RBM26 RFC1 RFTN1 RGS7 RIF1 RNF6 RORB RPL9 RREB1 RS1 RTEL1 RXFP3 SARDH SCAND2P SDC1 SEMA3B SEMA3F SEPTIN2 SHB
SIGLEC8 SIN3B SIT1 SKA1 SLC19A3 SLC24A1 SLC25A6 SLC39A9 SLC5A6 SLC66A1 SLITRK2 SMAD6 SMARCAL1 SMYD5 SNAPC3 SOCS3 SPN SRC SSTR5 SSX3 SSX7 STAM2 STAMBPL1 STARD8 STRN
STX11 TAAR2 TAFAZZIN TBX4 TCP10L3 TGFA TK1 TLE3 TMEM185B TMEM209 TMEM214 TMEM223 TMEM238L TNKS TRBV10-2 TRMO TRMT61B TRMT9B TSLIG2 TUBGCP3 UCN UNC50 VPS50 WAS WASHC5
WDCP WDHD1 WNT10B WNT2B WNT6 XIST XPC XPO4 XRCC6 YIPF6 ZBTB25 ZBTB40 ZCCHC4 ZDHHC17 ZFP30 ZIC4 ZMYM5 ZMYM6 ZNF335 ZNF362 ZNF41 ZNF442 ZNF576 ZNF638 ZSCAN32

Gene list: NR2C2 knockdown 96h HCC515
